Organism: Homo sapiens
Source: Harmonizome dataset NIBR DRUG-seq U2OS MoA Box Gene Expression Profiles
Set type: drug perturbation
Association: gene-drug perturbation associations by differential expression of gene following drug perturbation
Measurement: gene expression by RNA-seq

Increased expression (3):
RPLP2, BLVRB, SELENOW

Gene list: BA-60-DR11_0.01uM
Dose=0.01uM, Scd1-IN-1, SCD inhibitor targeting SCD (Novartis, 25154387)
Link: https://pubchem.ncbi.nlm.nih.gov/compound/25154387
